# BTN2A2

Organism: Homo sapiens
Source: Harmonizome dataset LINCS L1000 CMAP CRISPR Knockout Consensus Signatures
Set type: gene perturbation
Association: gene-gene associations by differential expression of gene A following perturbation of gene B
Measurement: gene expression by L1000 assay

butyrophilin, subfamily 2, member A2. Butyrophilin is the major protein associated with fat droplets in the milk. This gene is a member of the BTN2 subfamily of genes, which encode proteins belonging to the butyrophilin protein family. The gene is located in a cluster on chromosome 6, consisting of seven genes belonging to the expanding B7/butyrophilin-like group, a subset of the immunoglobulin gene superfamily. The encoded protein is a type I receptor glycoprotein involved in lipid, fatty-acid and sterol metabolism. Several alternatively spliced transcript variants encoding different isoforms have been found for this gene. [provided by RefSeq, Oct 2010] (NCBI Entrez Gene Database, 10385)

Increased expression (250):
HSPB1, FHL1, FBXO11, FIS1, SPRED2, EMX2, HSPA1A, MSMB, KRT18, IRS2, OXTR, FKBP11, HK1, LTF, SLC18A1, TIMP1, CYP1B1, ECM1, NPTX2, KRT7, G6PD, GNPTAB, QPCT, CEMIP, AZGP1,
ACADVL, PLEKHA5, RFTN1, EEF1A2, MXRA7, FXYD5, FOSL2, JCHAIN, WDR45, HDLBP, GPNMB, MMP7, LRP4, WDR13, ARG2, AURKB, RBPMS, CXCL13, TNIP1, ABHD4, MBOAT7, TRIB3, FOLR1, SEMA3C, CAPNS1,
KRT14, CRYBG1, RAB13, TRIP6, TGM2, TCTA, IFI16, JUNB, RETREG3, CAPG, MT1X, POLDIP2, DRAM1, ETHE1, PRAME, XPO7, ADA, ISG20, RIPOR2, TSC22D1, PLIN2, TRAF3IP2, KCNJ16, CDIPT, TXLNA,
MLPH, MYBPC1, RABAC1, XIC, ORAI3, SLC67A1, ACSL1, ITGA3, DNAJB2, TAX1BP3, CDKN1A, DIPK1A, KCNN4, SLC38A10, LGALS3BP, AKAP12, GPI, NT5DC2, TMEM147, ADGRE5, MVP, ALOX5, WIF1, GRN, CTSB,
FUCA1, ZNF91, ALOX5AP, PSAP, SPOCK1, RABEP2, ID1, TXNIP, GRWD1, PYGB, SULT1C2, MAGEA4, CHI3L1, ASS1, PDE8B, TFAP2C, PSCA, RHOB, VGLL4, BUD23, INPP4B, MAGED1, TFF1, PFKP, SEL1L3,
OS9, PCLO, TENT5A, RRAS, NARF, STC2, FABP6, FTH1, CDK19, RNPS1, SMCO4, STAT3, ASCC2, KRT15, MLF2, TARP, NUCB1, CHMP4A, UBA1, TM9SF3, COG7, S100A11, GPX3, ARPC1B, ATP9A,
PPP1R7, GPRC5A, SND1, NBAS, FBXW4, FABP7, RAB11FIP2, LPCAT1, IFI35, IFITM3, UGP2, POLR2J, SHFL, SSR4, TPM2, TTC39A, BCAP31, SH3BGRL3, CHRDL1, DDIT4, SORBS2, LTBR, SLC5A6, RRBP1, GREB1,
SOCS2, DNTT, ITGBL1, YTHDF1, PACSIN2, MME, BSCL2, CDC34, TFPT, SEMA4C, HPCAL1, COQ8A, GLS, CASP10, MICAL1, PLCB4, CD151, IFITM2, TNS1, IRAK1, CHST11, H1-0, HACD1, CXCL5, CX3CL1,
PRKD2, ZNF394, MAD1L1, MAGEA12, CUX1, HGS, PGAP6, SLC2A5, MT1G, MXI1, ITPKB, PIEZO1, GABARAPL1, ICAM1, TMEM214, PLOD3, WIPI1, TUFM, SUPT5H, AMPH, PLAAT1, ALOX15B, MAP3K7CL, ATG101, SIDT1,
DEPP1, CCL20, EIF3B, PFN1, PEA15, INTS3, PRMT1, TMEM131L, ELANE, NEBL, RSL1D1, SCGB1A1, SEZ6L2, CLIC3, ANKRD13C-DT, CCNA1, OSBPL10, GBA1LP, SIL1, MARF1, TRIM28, SLC6A14, OSBPL9, ZNF430, MAGEA3

Decreased expression (250):
LSM5, HOXC6, CA2, GATM, ACKR3, ADO, CASP7, CXCL14, SELENOP, GAS1, ITPRID2, NHS, TNC, CTSV, MAP7, TXN, BPHL, RIDA, F2RL1, TFF3, POLE2, CHN2, RAPGEF5, GSTM3, CPVL,
FST, FABP5, PLEKHF2, SEPTIN10, TSPAN8, GET1, BMP4, CCP110, RPA3, S100A2, LPAR1, NTS, CXADR, TOX3, CLDND1, MGP, CALML3, PSMD10, TBCA, GPC3, TPPP3, FGL2, HOXB7, CST1, SPINK1,
AFP, DHFR, HS2ST1, FAM162A, MAPK6, GPM6A, AGT, BRD2, PCLAF, CRYZ, LAMP5, CGRRF1, HNRNPL, TFDP1, DEGS1, KRT10, GPR37, ASPA, ARID4A, LMO2, CNTN1, FRZB, TMEM14A, SKP1, TMT1A,
SDC2, MOB4, MXRA5, ASPH, CRIP1, TMEM176A, SSBP2, PRKCB, EIF2S3, LTBP1, PLS3, NID2, HIGD1A, TMEM70, NCK1, CASP2, CYP26B1, REG1B, NR2F1, CDC42, IGF2BP3, APOA1, NBPF10, MAFB, TMEM176B,
GREM1, SKP2, SDHD, SOX9, VIL1, PAN2, CLEC2B, RSL24D1, EFHD1, SERPINI1, RAB25, HMGB2, TOB1, H2AZ2, MED28, CEACAM5, ELOC, C7, ENY2, SLC4A4, PPA2, LAMTOR3, CNN3, APOA2, COMMD8,
SELENOF, PAX6, ABCA8, MMP12, RNF138, GRK2, GGH, PDLIM3, NUDT9, VPS28, CALD1, CAPZA2, IFI44L, NXT2, GPX2, CD209, FDX1, ADH5, HOXB6, GSTA1, SNCAIP, GLUL, FA2H, MATN2, CCL13,
MRPL42, ITM2A, RGL1, PCSK6, SYBU, ECI2, HSD17B8, FGFR3, NVL, HOXA5, KRT6B, AHNAK, GSTA4, RWDD1, PTPN13, CETN3, TARDBP, MCAM, MACROH2A1, PLAT, KRT23, APOB, LMNB1, FOXF1, MTARC2,
PLN, TCF21, DSG3, NDUFB6, AMBP, COMMD10, C5orf15, TMSB15A, EIF4G1, ATF1, ANXA5, SNRPG, PBLD, REG1A, STK17A, KLHDC8A, PLAAT4, COL14A1, WSB1, SPA17, ARHGEF6, MAD2L1, AHSG, SEPTIN8, COXFA4L2,
CXCL8, IQGAP2, ACTR6, ACLY, MELK, TMEM126B, APOC3, NINJ2, HLTF, COPS4, VCAM1, CLU, CST4, DPEP1, PLAAT3, SPATS2L, CHMP5, CTR9, DDX11, COL1A2, S100B, PLSCR4, PITX1, ANO1, CXCR4,
RCAN2, PSMA2, TDP1, PTPRZ1, CCND2, ANKRD46, TSPAN5, ASNSD1, CRIP2, MYRF, RNASE1, STT3A, RNF38, FZD6, HHEX, ALDOB, ITGB3BP, SERPINB5, IMPA1, TMBIM6, PCSK5, MRPL13, TEX30, CRAT, ENOPH1

Link: https://ncbi.nlm.nih.gov/gene/10385
